Gene list: Tex15 Executor Miwi2-Directed Transposon GSE150350 1
Species: Mus musculus
Database: Enrichr library RNAseq Automatic GEO Signatures Mouse
Study: GSE150350
Set type: genes differentially expressed between conditions of a GEO RNA-seq study

Up-regulated or higher (250):
2410002F23Rik 9530068E07Rik Aard Abhd4 Acsbg1 Acsl4 Actb Actg1 Adam10 Add3 Adgra3 Adgrg1 Adgrl1 Aff4 Ahnak Akap12 Amd1 Amfr Ankrd13a App Appl2 Arcn1 Arhgef12 Arid1a Arl6ip1
Atl3 Atp1b2 Atp1b3 Atp2a2 Atp8b2 Atxn7l3b Axl B4galt1 Bcat2 Bmp2k Bmpr2 Bpnt2 C2cd4c Cadm1 Calm1 Calr Camkk2 Carmil1 Cd164 Cdc42se1 Cds2 Cep170b Cerk Cfl1 Clcn5
Clic4 Clu Cnot1 Col4a4 Colgalt1 Copa Cpe Ctnna1 Ctnnal1 Ctnnd1 Ctsl Cttn Cux1 Cyth3 Daam2 Dazap2 Ddx17 Dnajc5 Dnm1l Eeig1 Eif4g2 Elovl2 Eps15 Etl4 Etnk1
Fam120a Fat1 Fbxo21 Fbxo3 Flna Fndc3b Foxo3 Fryl Furin Galnt1 Gapdh Garre1 Gas6 Gas7 Gatm Gm14569 Gnai3 Gng12 Grip2 Gstm1 H2ax H3f4 H4c12 Hadh Hectd1
Helz Hipk1 Hmgcs1 Hmgn2 Hspa5 Hspd1 Hyou1 Inhbb Ireb2 Itga6 Itgb1 Itm2c Itpkb Jade3 Jam2 Jcad Kansl3 Kdm7a Kif5b Klf13 Klhl23 Kpna6 Laptm4a Ldhb Lrpap1
Lrrc41 Lrrc58 Lsr Ltbp4 Macf1 Magec2 Maged1 Man2a1 Manf Map1b Mapk9 Marchf6 Marcks Mat2a Mbnl1 Mdc1 Mier3 Mki67 Mlec Mme Mob1a Mrfap1 Psap Mtpn Myh11
Myo7a Naa15 Nckap1 Ncoa2 Ndfip1 Ndst1 Nedd4 Neo1 Nfic Nfx1 Nid1 Notch2 Npr1 Nucks1 Nxf3 Oat Ormdl3 Osbpl11 Pafah1b1 Pank3 Papola Pcyt1a Pdgfra Pdia6 Pebp1
Pik3c2a Pja1 Plxnb2 Plxnc1 Ppp1cc Ppt1 Ptma Ptp4a1 Ptp4a2 Pum2 Purb Qki Rab31 Rad54l2 Rassf2 Rbbp4 Rc3h1 Rdx Reep1 Reep2 Rlim Rps6ka3 Scd2 Sec23a Selenot
Serinc3 Sfxn3 Sin3b Slc30a4 Slc31a1 Slc38a2 Slc44a2 Slc45a4 Slc7a5 Slmap Sox9 Spag9 Sparc Spock2 Stim1 Strip2 Stt3a Suco Syap1 Tacc1 Tapbp Me1 Timp3 Tm9sf3 Tmbim6
Tmed10 Tmem184a Tmem64 Tnik Tnpo1 Tollip Top2b Trank1 Trim35 Tsc22d1 Tyro3 Ubqln2 Usp32 Usp9x Vapa Vcl Vim Wdr82 Wipf3 Wnk1 Wnk3 Ywhag Ywhah Zc3h7b Zswim8

Down-regulated or lower (250):
Drc4, Bcas3, Rps3a1, Pnn, Acot9, Zscan18, Shroom3, Fancd2, Ttn, Rpl6, Map3k15, Gars1, Rpl8, Eif3h, Ddx24, Ncapd3, Serf1, Rnf17, Uba52, Riox2, Ankrd26, Hspe1, Tex14, Zbtb43, Asap1,
Tex19.1, Reg2, Rbm38, Nucleolin, Sbno1, Tdrd5, Tex15, Sub1, Lyar, Eef1b2, Ssrp1, Cct2, Nrde2, Sarnp, Psmc1, Tdrd9, Larp7, Ybx1, Map7d2, Pdap1, Naca, Hat1, Pabpc1, Pnpla7, Pacsin2,
Brdt, Rpl14, Frg1, Cenpe, Pak1ip1, GM21897, Tpt1-ps3, Dhx38, Ddx46, Rpl17, Bptf, Rps24, Erc1, Rpl19, Rpl18a, Rps15a, Nae1, Hspbap1, Gm15500, Ddx43, Gm44578, Zcwpw1, Nsrp1, Il17rd, Sltm,
Vwf, Prmt9, Rps2, Tdrd1, Bms1, Mpdz, Rpl35, Mtrex, Rnf40, Nelfcd, Supt6, Rpl21, Mns1, Usp28, Cct8, Tnip1, Nup133, Lcor, Hsp90ab1, Cpne5, Arrdc4, Cops3, Eef2, Psmd2, Dppa4,
Eml4, Inpp4a, Zranb3, Mrps9, Rpl32, Chd1l, Ube4b, Sptan1, Rpl24, Eif3b, Mrpl45, Gm13241, Golgb1, Dync2i1, Prpf6, Als2, Rplp2, AW822252, Rplp1, Rps4x, Nxf2, Mrps22, Sf3b2, Lonp1, Rps20,
Smc3, Gm37515, Puf60, Dst, mt-Atp8, Trap1, Xrn2, Hsp90aa1, Rpsa, Mtor, Lrpprc, Adgrv1, Heatr1, Eif3c, Gm43960, Topors, Hspa8, Ash2l, Rrp15, Eef1a1, Rpl23a, Rpl34, Gm3052, Cenpf, Rpn1,
Dnmt3a, Taf1, Nop14, Cct7, Ruvbl1, Cct5, Cdc37, Bnc2, Eef1g, Kdm1b, Zcchc14, Skp1, Eif3g, Dcaf13, Bcas2, Rrbp1, Rpl13a, Prpf3, Trir, Atad2, Chd5, Letm1, Neb, Gm42785, Ddx4,
Aqr, Rps18, Ctdp1, GM21833, Dock11, Cfdp1, Nap1l1, Pdcd11, Topaz1, Aimp1, Dapk1, Chd7, Spats2, Cnot2, Rps7, Rpl29, Stip1, Gbp5, Ap1b1, Cep85, Pfdn1, Rps6, Rpl7, Dnajc2, Rpl36a,
Phf13, Gm12896, Mdh2, Morc1, Mael, Rpl4, Cep162, Ddx25, Sall4, Gle1, Gtf2f1, Tcfl5, Eif2b5, Zfp516, Abcf2, Dnaja1, Piwil4, Magoh, Nsa2, Pik3c3, Gm42718, Rab3gap2, Rpl36, Ppp2r5a, Dnttip2,
Aggf1, Myh9, Mtrnr2l7, Socs5, Tcf7, RP23-35L23.3, Stk31, Gtpbp4, Suds3, Mov10l1, Rpl37, 9130401M01Rik, Hdac2, Mybbp1a, Mtmr14, Mdn1, Mtr, Tcp1, Rpl26, Fip1l1, Park7, Rpl27-ps3, Rps27a, Ppp4r2, Ahi1
